# arsenic CID 5359596 human GSE20320 sample 2551

Organism: Homo sapiens
Source: Enrichr library Drug Perturbations from GEO
Set type: genes differentially expressed after treatment with a drug or compound
Resource: http://www.ncbi.nlm.nih.gov/geo/

Up-regulated or higher (293):
PRSS35, SPANXN2, P2RY14, SNORD115-34, CCR8, TCAF1, SNORD13P1, FPR2, MYOZ2, ZPBP2, ZNF479, STRA8, ZNF680, IL33, TMEM132C, METRNL, PLOD2, CLN8, KIAA1656, DEFB131A, OR10K1, SYNE3, LOC645188, KIR2DS5, SNORA30,
ZNF528, OR8G2P, GDPGP1, NANOGNB, FAM47E, AKNAD1, CA1, ASB4, CD160, TSPAN6, THUMPD3-AS1, FMN2, ITGA2, PARM1, SGSH, MIR99A, OR8U3, ZNF578, FLJ00290, OR5A2, ATP11AUN, LCE2C, ATF7IP2, ZNF557, IGFL3,
SPANXN3, FRG1, ACTA2, ZNF223, PDZD9, HSD3B1, GFOD3P, LYPD6B, PLAC1, KRTAP10-12, C5AR2, ADGRF1, ALDH7A1, SNORD115-39, MIR142, HSP90AB4P, H2BC7, C7, SNORD115-27, ZNF112, SNORD115-1, SERAC1, OR6C76, NFE4, AP1S3,
SNX16, SNORD102, TSSK2, OR4B1, MIR7-2, FIGNL2, MNDA, KRT34, TMEM232, SNORD75, CALD1, PSG6, CPA2, FLJ44477, SLC36A3, LIPK, SLC26A3, NRSN2, FAM177A1, BCO1, FAM230B, ANKRD18DP, EHHADH, WBP2NL, ZNF684,
SNORD115-31, HBZ, MT1H, MAJIN, POGLUT3, CKM, GBA1, PHF7, MIR95, KLF11, RBP3, GPR45, TRPS1, MME, SIGLEC14, SNORD115-20, OR2L8, CATSPER2P1, SNORD115-22, OR5M3, C5AR1, H3C3, TOX, ZNF595, LGALS13,
ZSCAN30, B3GNT6, KLRC4-KLRK1, ZNF415, COL8A1, CLEC9A, ADPRH, FLJ44896, GCNA, DNAJC22, FSCB, FAM169A, GYPA, ULBP2, SLC25A31, ZFP92, LOC441956, SEPTIN4, OR13H1, FOXN3, BRWD1-AS1, ALPP, SNORD14E, AADACL2, TIGD4,
IGF2BP2-AS1, H2AC14, PAGE2, TSNAXIP1, PMCHL1, GLRA3, MAGEH1, ZNF345, EFL1P1, OR6N2, LINC02915, FBXO16, CIMIP2C, LOC100034248, SAXO5, DPPA5, NIPSNAP3B, SLC6A14, SNORD115-9, LINC01356, SULF2, LOC440173, NXPH2, SLA, LOC100130433,
RAB28, CYP8B1, HTR3E, ART3, ZNF207, OR6C75, CALCRL, ANXA13, BBS5, RAB44, LINC00615, DDIT4L, CXorf58, PEAR1, LINC02899, LOC646214, RNASE2, OR13C5, LOC100131756, SBDS, MRGPRX3, PAGE4, ASCL3, CCDC85A, RASSF6,
GTF2H5, LXN, ZSCAN22, TMEM71, SSX3, DIRC1, DOK5, SNORD115-43, LINC02693, UGT2B17, PTGES2-DT, JUN, MIR21, SNORD115-42, GH1, MIR32, CR1L, PIEZO1, SMAD9, PCOTH, SLC66A3, CPB2, ZNF222, ZNF77, OR11H12,
ZNF679, TMEM216, TRIB2, FAM167A-AS1, PIP, H2BC10, REEP1, GBP5, PDE1B, PIGF, SPATA9, LOC494127, RPSA2, PPP1R17, ADAMTS15, SVBP, TMSB15A, DEXI, LRRC4C, SNORD115-13, PDE6B, SNORD115-44, OR2G3, NIPAL4, TIPE1,
DTX2, NXPE4, MIR199A1, LINC01551, LOC728323, AICDA, MIR431, ADH4, SNORD115-29, ADAM23, ZNF416, ADAM2, ZNF443, EDIL3, DNAI7, KRTAP9-1, PRR4, SIMC1, CXCL17, CD4, GHR, SNORD115-7, PAK5, AP1S2, C1QTNF9,
EPDR1, NLRP11, AADACL3, DGKK, IDO2, SNORD115-16, SSH1, FGL2, AWAT1, PRDM7, KCNE4, OR1M1, PSG11, SNORD116-13, ELL3, MIR382, H2BP1, CD24

Down-regulated or lower (307):
STKLD1, ZNF865, MORN5, DYDC2, TRIML2, DSG1, CSN2, ZNF75D, ZNF354A, BASP1-AS1, FUT3, C3orf22, LCN1, TPM4, OR1S2, SNORA73A, SPRR2A, OR1K1, TSPYL5, OR1Q1, MAG, POMGNT2, CNN3, IL3, PROSER2,
SLC25A51P1, GABBR2, SLC11A1, NEUROD2, LAPTM4B, TMPRSS15, SLC22A20P, MIRLET7F2, NCAM2, GJB3, C6orf163, TIGIT, ALOX12, LOC100506667, PAIP2B, PTH2R, C5orf63, WDR49, LOC399886, OR3A3, MAGEB6, LEF1, SNORD3D, THSD7B, LRRC3,
CRH, PSG2, OPRPN, XKRX, ANKLE1, LINC01101, HHIP, LCE1F, MICAL2, RNU4-2, TUBBP5, OR56A5, NOX4, CCDC122, TUBB7P, PVALB, NAPEPLD, LCE3D, RGR, STUM, TAS2R1, OR51I1, CD177, REP15, ZNF385A,
AGBL2, LINC00597, OR1L3, LINC00200, MIR200B, OR1B1, DKKL1, OPN1MW, CLEC2B, FKBP6, SULT1C4, VSIG8, CABP5, OK/SW-CL.36, TSPAN10, PRKAG2, RLN1, GPR158, SNAI3, MIR15A, CIART, NIPAL1, GLOD5, HCK, INGX,
DDX53, IGFALS, STK39, TREM2, KRT73, CYP2D7, EFL1, AKR1C6P, TENM2, TTTY10, CCN4, OR2L13, LOC100128653, ZNF503-AS2, VAX2, LOC100128310, SLC6A17, S100A5, PMCHL2, HOXA6, SNORA2A, C9orf57, CST9, SNORA20, SLC17A2,
SIGLEC11, FLJ45950, LECT2, TBC1D4, RNU5E-1, ELOA2, DEFB1, MSANTD1, COL11A2, MIR153-2, MSRB3, DYRK1B, SPRR2B, EDDM3B, ATP1A4, OR13C2, NUTM1, PCDHB11, SCARNA14, TUBAL3, PRR32, LOC100506571, BHLHA9, RAB3B, MOXD1,
DGCR6, ERVFC1-1, SNORD116-29, IGFL2, BTNL3, MYADML, FAM215A, KRTAP7-1, FLJ44838, MIR181B1, C20orf181, VCF2, FLJ25694, LOC100129112, FAM99A, TRDN, LOC642947, OVCH1, RNU5D-1, TMEM244, CCDC177, BANP, SNORA54, PSG3, AARS2,
FLJ32742, LUZP2, KLB, NOXRED1, ARIH2OS, COX6B2, CPA3, CNR2, DSCR4, NRG4, ESPN, VNN1, LINC01165, SNORA6, RFPL3, MIR516B2, GPX3, MIR133A1, PXDN, AP5S1, KCNAB1, TUBA3E, POU3F4, MINDY1, ALKAL2,
OR5AU1, ST8SIA5, CT55, IQCF1, LOC100287869, FAM170A, ARSI, SNORD116-6, PHOSPHO1, ARL4D, OR4N4, IFNE, SCGB1D2, WNT2, TMEFF2, ZNF831, LINC00272, GPR17, OR51S1, NFKBID, RSAD2, MAGEA1, OR10H3, CCIN, TCL1A,
GLIS1, NPHS1, SAA2, MAB21L2, ERAS, OR2L2, FMN1, GLRA1, DEFB107B, STPG4, PRLHR, OR2M4, ZNF611, SULT1A2, CFHR3, SNORD116-16, WFDC6, GNGT1, GPR32, THBS2, ARHGAP29, ZSCAN5B, ZNF572, SLC25A34, KIR2DL5B,
TPM2, ZCCHC13, KRTAP5-4, LILRP2, RTL8C, PDE6G, VAT1L, MIR188, LOC100129476, MIR218-1, GARIN3, CLDN15, ELAPOR1, CFHR2, C9orf50, SLC38A11, LINC00654, C1RL-AS1, GCM2, PRY2, SEMA6A, CORIN, JAM3, OR10T2, KRTAP9-3,
RBMY2EP, DOC2B, THSD7A, OR5AK2, LIPM, FPR1, MIR26B, JRK, UMODL1-AS1, KRTAP21-1, SEPTIN4, MAGEB16, SNORD116-25, BMP7, LOC388022, LIX1, RBM7, LOC439938, LINC01561, CYP2D6, MRGPRX4, PTK7, CRYGA, ITGAM, VTRNA1-1,
HEPACAM2, LYRM9, KCTD16, LOC100131826, SSR4P1, KRTAP6-1, RPRML

Study: GSE20320
